Organism: Homo sapiens
Source: Enrichr library LINCS L1000 Chem Pert
Set type: genes differentially expressed after treatment with a drug or compound
Resource: https://clue.io/

Up-regulated or higher (138):
- AASS (aminoadipate-semialdehyde synthase)
- ABCA4 (ATP binding cassette subfamily A member 4)
- ACKR1 (atypical chemokine receptor 1 (Duffy blood group))
- ACP5 (acid phosphatase 5, tartrate resistant)
- ACVR1 (activin A receptor type 1)
- ADCY2 (adenylate cyclase 2)
- ADH5 (alcohol dehydrogenase 5 (class III), chi polypeptide)
- AGA (aspartylglucosaminidase)
- AGPAT1 (1-acylglycerol-3-phosphate O-acyltransferase 1)
- AKT1 (AKT serine/threonine kinase 1)
- ALDH6A1 (aldehyde dehydrogenase 6 family member A1)
- AP3D1 (adaptor related protein complex 3 subunit delta 1)
- APC2 (APC regulator of Wnt signaling pathway 2)
- ASCL3 (achaete-scute family bHLH transcription factor 3)
- ASRGL1 (asparaginase and isoaspartyl peptidase 1)
- BIRC2 (baculoviral IAP repeat containing 2)
- BRAP (BRCA1 associated protein)
- C19orf53 (chromosome 19 open reading frame 53)
- C2CD5 (C2 calcium dependent domain containing 5)
- C5 (complement C5)
- CACNA1G (calcium voltage-gated channel subunit alpha1 G)
- CALM1 (calmodulin 1)
- CASC3 (CASC3 exon junction complex subunit)
- CASP10 (caspase 10)
- CBLL1 (Cbl proto-oncogene like 1)
- CCDC144A (coiled-coil domain containing 144A)
- CCL25 (C-C motif chemokine ligand 25)
- CD300A (CD300a molecule)
- CD3E (CD3 epsilon subunit of T-cell receptor complex)
- CD55 (CD55 molecule (Cromer blood group))
- CDC25B (cell division cycle 25B)
- CDC27 (cell division cycle 27)
- CDC42EP1 (CDC42 effector protein 1)
- CDH3 (cadherin 3)
- CDKN2D (cyclin dependent kinase inhibitor 2D)
- CENPS (centromere protein S)
- CEP68 (centrosomal protein 68)
- CEP72 (centrosomal protein 72)
- CEP76 (centrosomal protein 76)
- CEP83 (centrosomal protein 83)
- CFP (complement factor properdin)
- CLU (clusterin)
- CNPPD1 (cyclin Pas1/PHO80 domain containing 1)
- COL4A1 (collagen type IV alpha 1 chain)
- COL9A3 (collagen type IX alpha 3 chain)
- COLGALT2 (collagen beta(1-O)galactosyltransferase 2)
- CORIN (corin, serine peptidase)
- CPA2 (carboxypeptidase A2)
- CPD (carboxypeptidase D)
- CRELD2 (CRELD disulfide isomerase 2)
- CROCC (ciliary rootlet coiled-coil, rootletin)
- CRY2 (cryptochrome circadian regulator 2)
- CTDSPL (CTD small phosphatase like)
- CUL9 (cullin 9)
- CYP2W1 (cytochrome P450 family 2 subfamily W member 1)
- DBP (D-box binding PAR bZIP transcription factor)
- DCAF11 (DDB1 and CUL4 associated factor 11)
- DCK (deoxycytidine kinase)
- DCLK1 (doublecortin like kinase 1)
- DDB2 (damage specific DNA binding protein 2)
- DGCR6L (DiGeorge syndrome critical region gene 6 like)
- DYNC2LI1 (dynein cytoplasmic 2 light intermediate chain 1)
- DYNLT1 (dynein light chain Tctex-type 1)
- ECHDC2 (enoyl-CoA hydratase domain containing 2)
- EDDM3B (epididymal protein 3B)
- EIF3M (eukaryotic translation initiation factor 3 subunit M)
- ENSA (endosulfine alpha)
- EPS15 (epidermal growth factor receptor pathway substrate 15)
- EPS8L2 (EPS8 signaling adaptor L2)
- ERAL1 (Era like 12S mitochondrial rRNA chaperone 1)
- EXOSC9 (exosome component 9)
- FAIM (Fas apoptotic inhibitory molecule)
- FAM174B (family with sequence similarity 174 member B)
- FBXL12 (F-box and leucine rich repeat protein 12)
- FCGR3B (Fc gamma receptor IIIb)
- FERMT2 (FERM domain containing kindlin 2)
- FLJ42627 (uncharacterized LOC645644)
- GABARAPL1 (GABA type A receptor associated protein like 1)
- GADD45B (growth arrest and DNA damage inducible beta)
- GHR (growth hormone receptor)
- GNL2 (G protein nucleolar 2)
- GNL3L (G protein nucleolar 3 like)
- GPER1 (G protein-coupled estrogen receptor 1)
- GRN (granulin precursor)
- GSG1 (germ cell associated 1)
- GTF2H3 (general transcription factor IIH subunit 3)
- HDGFL3 (HDGF like 3)
- HGD (homogentisate 1,2-dioxygenase)
- HNRNPL (heterogeneous nuclear ribonucleoprotein L)
- HS3ST3A1 (heparan sulfate-glucosamine 3-sulfotransferase 3A1)
- HSPA1A (heat shock protein family A (Hsp70) member 1A)
- HTR3A (5-hydroxytryptamine receptor 3A)
- IFT122 (intraflagellar transport 122)
- IGFBP1 (insulin like growth factor binding protein 1)
- ITSN1 (intersectin 1)
- JUN (Jun proto-oncogene, AP-1 transcription factor subunit)
- KIR2DS5 (killer cell immunoglobulin like receptor, two Ig domains and short cytoplasmic tail 5)
- MIA2 (MIA SH3 domain ER export factor 2)
- MNAT1 (MNAT1 component of CDK activating kinase)
- MPC2 (mitochondrial pyruvate carrier 2)
- NKAPD1 (NKAP domain containing 1)
- NOS3 (nitric oxide synthase 3)
- NOSIP (nitric oxide synthase interacting protein)
- NPHP4 (nephrocystin 4)
- NUP42 (nucleoporin 42)
- OR2B2 (olfactory receptor family 2 subfamily B member 2)
- P4HTM (prolyl 4-hydroxylase, transmembrane)
- PAX4 (paired box 4)
- PDGFRA (platelet derived growth factor receptor alpha)
- PECR (peroxisomal trans-2-enoyl-CoA reductase)
- PKP3 (plakophilin 3)
- PLCE1 (phospholipase C epsilon 1)
- PLPP1 (phospholipid phosphatase 1)
- PLS1 (plastin 1)
- PPARG (peroxisome proliferator activated receptor gamma)
- PPP1R17 (protein phosphatase 1 regulatory subunit 17)
- PTN (pleiotrophin)
- RAP1GAP (RAP1 GTPase activating protein)
- RFX5 (regulatory factor X5)
- RNASET2 (ribonuclease T2)
- SEC63 (SEC63 protein translocation regulator)
- SIRT3 (sirtuin 3)
- SLC22A1 (solute carrier family 22 member 1)
- SLC2A6 (solute carrier family 2 member 6)
- SLC5A6 (solute carrier family 5 member 6)
- SLC75A1 (solute carrier family 75 member 1)
- SNCA (synuclein alpha)
- STIMATE (STIM activating enhancer)
- STXBP2 (syntaxin binding protein 2)
- TANK (TRAF family member associated NFKB activator)
- TCAF1 (TRPM8 channel associated factor 1)
- TENT4A (terminal nucleotidyltransferase 4A)
- TLCD3A (TLC domain containing 3A)
- TRIM13 (tripartite motif containing 13)
- UGT8 (UDP glycosyltransferase 8)
- UTP25 (UTP25 small subunit processome component)
- ZC3H7B (zinc finger CCCH-type containing 7B)
- ZWINT (ZW10 interacting kinetochore protein)

Down-regulated or lower (47):
AAMP, ALDH3A1, ALDOA, ALOX5AP, ANKRD2, ANKRD36BP2, ANO2, APAF1, ARHGAP25, ARHGEF40, ASB1, ATP2A3, CALCRL, CEMIP2, CFLAR, CHIC2, CLEC1B, CMPK1, CNIH1, CTRB2, DAXX, DDR2, EGFR, ELMO1, FEZ2,
FUBP1, GFI1B, GPR25, GSTA1, H2AC8, HROB, KCNK5, KIF14, LAMA3, LYRM1, MBNL1, MYL9, NCR1, NENF, NRIP3, PPP2R5D, PRUNE1, PTPRF, RPN1, STAT5B, TAX1BP1, TFDP1

Gene list: CPC006 A549 6H-tw 37-10.0
